Organism: Homo sapiens
Source: PTMsigDB
Category: sites that change under a treatment, curated by PhosphoSitePlus

Proteins with sites that go up (69):
- ACO1 (aconitase 1): S711 up; PMID 15636585, 15263083
- ADD1 (adducin 1): T445 up; S726 up; PMID 10209029, 25954875, 9679146, 16116087, 12743105, 24711455
- ADD2 (adducin 2): S713 up; PMID 9679146, 16116087, 26639316
- AKT1 (AKT serine/threonine kinase 1): T308 up; PMID 14623889, 11373274, 16940331, 10874027
- ARHGDIA (Rho GDP dissociation inhibitor alpha): S34 up; PMID 20472934, 22918940
- BAD (BCL2 associated agonist of cell death): S75 up; PMID 10976111, 20566643
- BCL2L11 (BCL2 like 11): S69 up; PMID 15486195, 14555991
- CALD1 (caldesmon 1): S789 up; PMID 10514499, 15956760, 17562849
- CASP9 (caspase 9): T125 up; PMID 17466630, 18083711, 12792650
- CASR (calcium sensing receptor): T888 up; PMID 17376781, 9694886, 21135065
- CD3G (CD3 gamma subunit of T-cell receptor complex): S148 up; PMID 8626701, 8187769, 3112151
- CD4 (CD4 molecule): S433 up; PMID 1674746, 15494497
- CD40 (CD40 molecule): T254 up; PMID 12133933, 1696597
- CRYAB (crystallin alpha B): S45 up; PMID 9368070, 9774459
- CTNND1 (catenin delta 1): S879 up; PMID 18158786, 18950621
- CXCR4 (C-X-C motif chemokine receptor 4): S339 up; PMID 16357147, 19687226
- DUSP16 (dual specificity phosphatase 16): S446 up; PMID 12794087, 15689616
- EGFR (epidermal growth factor receptor): T678 up; T693 up; PMID 6090944, 2987962, 2984676, 7505275, 2543683
- EIF4E (eukaryotic translation initiation factor 4E): S209 up; PMID 11463832, 11154262
- EIF4G1 (eukaryotic translation initiation factor 4 gamma 1): S1232 up; PMID 10654941, 23263986
- ESR1 (estrogen receptor 1): S104 up; S106 up; S118 up; S167 up; PMID 8308015, 18372406, 7476978, 12118371, 19112174, 19925796
- FXYD1 (FXYD domain containing ion transport regulator 1): S83 up; S88 up; PMID 16943195, 15621037
- GJA1 (gap junction protein alpha 1): S279 up; S282 up; S262 up; PMID 17629739, 24213533, 16718370, 15605363, 24815185
- GNAZ (G protein subunit alpha z): S27 up; S16 up; PMID 8429024, 10531372
- GSK3B (glycogen synthase kinase 3 beta): S9 up; PMID 16940331, 16806104
- HDAC5 (histone deacetylase 5): S498 up; PMID 15728188, 23161540, 20716686
- IKBKB (inhibitor of nuclear factor kappa B kinase subunit beta): Y188 up; Y199 up; PMID 12707358, 12645577
- INSR (insulin receptor): S1354 up; T1375 up; PMID 7929343, 7615833, 2110001, 8463287, 8454604
- IQGAP1 (IQ motif containing GTPase activating protein 1): S1443 up; PMID 21349850, 15695813
- IRS1 (insulin receptor substrate 1): S307 up; PMID 12409308, 15199052, 14556646
- ITGB2 (integrin subunit beta 2): S756 up; PMID 10085235, 12682249, 11700305
- ITGB4 (integrin subunit beta 4): S1356 up; S1364 up; PMID 20870721, 22824799, 26580203; T1736 up; PMID 22357621, 26580203
- LCK (LCK proto-oncogene, Src family tyrosine kinase): S59 up; PMID 8506364, 8226850
- LCP1 (lymphocyte cytosolic protein 1): S5 up; PMID 10446213, 20169155, 26631483
- MAP2K1 (mitogen-activated protein kinase kinase 1): S222 up; S218 up; PMID 15466476, 12138104, 17101779
- MAP2K2 (mitogen-activated protein kinase kinase 2): S222 up; PMID 15466476, 17101779
- MAPK1 (mitogen-activated protein kinase 1): T185 up; Y187 up; PMID 15657177, 17804722, 12409308, 16940331, 16908594, 15831486 and 42 more
- MAPK14 (mitogen-activated protein kinase 14): T180 up; Y182 up; PMID 12409308, 15735648, 16223362, 11940578, 12909616, 10993886
- MAPK3 (mitogen-activated protein kinase 3): T202 up; Y204 up; PMID 15657177, 17804722, 12409308, 16940331, 15851026, 16908594 and 43 more
- MAPK8 (mitogen-activated protein kinase 8): T183 up; Y185 up; PMID 12409308, 11940578, 11864968, 20566643, 23608534
- MARCKS (myristoylated alanine rich protein kinase C substrate): S159 up; PMID 16116087, 11162562
- MET (MET proto-oncogene, receptor tyrosine kinase): S985 up; PMID 15075332, 8294430, 23618918
- MTOR (mechanistic target of rapamycin kinase): S2448 up; PMID 15905173, 11940578
- NCF1 (neutrophil cytosolic factor 1): S328 up; S304 up; S315 up; S320 up; S345 up; PMID 8089108, 23002436, 23119229, 16778989
- NFKBIA (NFKB inhibitor alpha): S32 up; S36 up; PMID 8657102, 10398585, 10882136, 7796813
- NOX5 (NADPH oxidase 5): T494 up; S498 up; PMID 17164239, 24992705, 21297032, 24505490
- NOXO1 (NADPH oxidase organizer 1): S154 up
- PDE3A (phosphodiesterase 3A): S428 up; PMID 16153182, 19261611, 24248367
- PLEK (pleckstrin): S113 up; S117 up; PMID 8615792, 7559487
- PPP1R14A (protein phosphatase 1 regulatory inhibitor subunit 14A): T38 up; PMID 15226371, 12495628, 15665049, 17110524, 19470783
- PRKCA (protein kinase C alpha): S657 up; PMID 17504762, 23308265
- PRKCB (protein kinase C beta): S661 up; PMID 15210597, 17504762
- PRKCD (protein kinase C delta): T507 up; Y313 up; S645 up; PMID 18652571, 17570831, 20501830, 19632318, 21730054, 16982614 and 2 more
- PRKD1 (protein kinase D1): S738 up; S742 up; PMID 11948398, 12409308, 15383279, 17389598, 11741879, 11912133 and 2 more
- PRKD2 (protein kinase D2): S876 up; PMID 11062248, 12058027, 16928771
- PTK2 (protein tyrosine kinase 2): Y397 up; PMID 16510472, 17692050
- PTK2B (protein tyrosine kinase 2 beta): Y402 up; PMID 12231407, 15695828, 19919693
- RAF1 (Raf-1 proto-oncogene, serine/threonine kinase): S338 up; S43 up; S499 up; PMID 12626521, 11971957, 17156394, 11274179, 18775988, 12244094 and 3 more
- RPS6 (ribosomal protein S6): S235 up; S236 up; S240 up; S244 up; PMID 11940578, 17360704, 18215133, 12909616, 21071439, 19925796 and 4 more
- RPS6KA1 (ribosomal protein S6 kinase A1): S380 up; PMID 17360704, 19036157, 21071439, 20566643
- RPS6KA3 (ribosomal protein S6 kinase A3): S227 up; S369 up; S386 up; T365 up; T577 up; PMID 10980595, 15206906, 17804722, 16434970
- RPS6KB1 (ribosomal protein S6 kinase B1): S447 up; T444 up; T412 up; PMID 15843586, 11279232, 11940578, 12909616, 25587030, 15385434 and 5 more
- RPTOR (regulatory associated protein of MTOR complex 1): S863 up; PMID 21071439, 19864431
- RUNX1 (RUNX family transcription factor 1): S303 up; S462 up; PMID 15475366, 17023045
- STAT3 (signal transducer and activator of transcription 3): S727 up; PMID 9305919, 11429693
- STMN1 (stathmin 1): S25 up; S38 up; PMID 8314790, 8325880, 8245003, 7925472, 9686569
- TFRC (transferrin receptor): S24 up; PMID 3129437, 3119581, 3013873
- TRPC3 (transient receptor potential cation channel subfamily C member 3): S700 up; PMID 15533987, 16331690
- TSC2 (TSC complex subunit 2): S981 up; S1420 up; S664 up; PMID 15342917, 15647351, 17671177

Proteins with sites that go down (1):
- CD44 (CD44 molecule (IN blood group)): S706 down; PMID 12032545, 16785995

Signature: PHORBOL ESTER
